Organism: Homo sapiens
Source: Enrichr library Ligand Perturbations from GEO
Set type: genes differentially expressed after treatment with a ligand
Resource: http://www.ncbi.nlm.nih.gov/geo/

Up-regulated or higher (329):
ABAT, ABLIM3, ABR, ACOX3, ACSL5, ADA, ADAM19, ADGRF4, ADGRG1, AFAP1, AHNAK2, ALOX5AP, ANGPTL4, ANXA8, ARHGAP5-AS1, ARHGEF18, ATOSB, BCAR3, BCL2A1, BEAN1, BMP2, BPGM, BTBD10, C3orf52, C5orf46,
CAPRIN2, CCDC74B, CCDC80, CCL2, CCN1, CCN2, CD58, CD59, CDA, CDH11, CDH2, CEP170, CGB5, CHRNA3, CHST11, CITED4, CLIC3, CMTM3, COL1A1, COL22A1, COL4A1, COL4A2, COL5A1, COL7A1, CORO2B,
COXFA4L3, CRIP1, CRIP2, CSRNP1, CTPS1, CYFIP2, CYP27C1, CYTH1, DAAM1, DDB2, DENND2B, DHRS2, DLC1, DOCK4, DSC2, ECM1, EGOT, EGR2, EIF4EBP1, ELK3, EMB, ENO3, EPHA2, EPHB2, ESAM,
F3, FAM177A1, FAM43A, FAM89B, FERMT2, FGF1, FGF2, FHL2, FHL3, FITM2, FLJ32255, FLNA, FNDC3B, FRMD5, FRMD6, FRMD6-AS1, FST, FSTL3, FURIN, FXYD5, GADD45B, GALNT2, GFPT2, GJA1, GJB4,
GLIPR1, GPC6, GPR143, GPR87, GRB10, GXYLT2, HMGN2P46, HOMER3, HOXB-AS4, HOXD10, HOXD11, HRH1, HTR1D, ID3, IER2, IGFBP5, IGFBP7, IGFL1, IL11, IL32, INHBA, INPP4B, INSC, IRF7, ITGA11,
ITGA2, ITGA3, ITGAV, ITGB6, ITPRIP, JARID2, JUN, JUNB, KANK4, KCNJ6, KCNN4, KCTD11, KDM6B, KHDRBS3, KLF10, KLF7, KRT6A, KRT6C, KRT80, LAMC2, LARP6, LBH, LCE3D, LDLRAD4, LEFTY2,
LINC00312, LINC00622, LINC00623, LINC00842, LMCD1, LOC100288985, LOC100505584, LOC100505971, LOC100507263, LOC100507507, LOC338620, LOC727820, LOX, LPAR5, LRIG3, LRP11, LRRC8A, LRRC8C, LTBP2, LTBP4, MAF, MAML2, MARCHF4, MBOAT2, METRNL,
MEX3B, MICAL1, MICAL2, MIR181A2HG, MIR22HG, MIR23AHG, MLXIP, MMP1, MMP10, MMP9, MN1, MOB3B, MRC2, MT1E, MT1F, MT1H, MT1HL1, MT1X, MT2A, MYO10, MYOCD, NCF2, NEURL1B, NHS, NOG,
NT5E, OSR1, P2RY2, P4HA3, PALM2AKAP2, PCDH1, PCED1B, PDGFB, PDLIM7, PEA15, PEAR1, PFKFB3, PGM2L1, PHETA1, PIK3AP1, PLAU, PLAUR, PLEK2, PLSCR3, PMEPA1, PODXL, PPP1R13L, PPP1R14C, PRDM1, PRRX2,
PTPRF, PTPRK, PXDC1, PXN, QPCT, R3HDML, RAET1E, RAI14, RAP1GAP2, RARA-AS1, RASGRP1, RASGRP3, RASSF2, RET, RGS2, RHBDF2, RHCG, RHOD, RHOU, RRAS, RUSC2, S100A2, S100A3, S1PR5, SACK1G,
SAP30L-AS1, SCG2, SCG5, SDC4, SEMA3C, SERPINE1, SERPINE2, SERTAD1, SGCA, SH2D2A, SH3KBP1, SHISAL1, SIDT1, SLAMF9, SLC10A3, SLC16A2, SLC22A4, SLC22A5, SLC25A37, SLC26A2, SLC29A1, SLC2A14, SLC2A3, SLC35F2, SLITRK6,
SLN, SMAD7, SMTN, SMURF2, SNAI2, SOCS2, SORL1, SOX8, SPDL1, SPHK1, SPOCK1, STC1, STEAP3, SULF2, SUSD6, SYCE1L, TAGLN, TANC2, TCIM, TGFB1I1, TGFBR1, THBD, THBS1, TIMP2, TIMP3,
TMEM191A, TMEM88, TNFAIP6, TNFAIP8, TNFRSF12A, TNS1, TNS4, TP53I3, TPM1, TREM1, TRIM47, TUBA1A, TUBA4A, TUBA4B, TUBB6, TUFT1, ULBP2, ULK1, VASN, VEGFA, VGLL3, VPS37B, VSIG10L, WNT7A, YIPF5,
ZCCHC24, ZNF185, ZNF641, ZYX

Down-regulated or lower (270):
NRG4, LY6E, CXCL1, RNASE4, NR4A2, VAV3, CTH, SPON2, ALDH3B1, CA12, SLC16A7, LINC00886, CBR3, TJP3, TSPAN8, C9orf152, PTGS2, CXCL5, ALDH6A1, ATP8B5P, AQP3, CYP1B1, CEBPD, E2F1, POLE2,
FOS, MCM5, NEIL3, SLC40A1, GMDS, UPK1B, OSGIN1, RRM2, GCLM, GPAT3, DDIT4L, AHR, ACSM3, FEN1, DDC, MYO18A, NR3C2, TM4SF20, GALNT4, NDNF, RAB26, TMEM106B, TM4SF18, ABCC2, CDC6,
MCM6, CAVIN2, OAT, CYP4F3, ATAD2, CDH1, TRIM31, MEIS2, GLTPD2, PCNA, EHF, FAM111B, IMPA2, CCL20, ACOX2, CLDN2, RNF43, MAD2L1, CYP3A5, PPL, MCM2, GPX2, HELLS, TBC1D2, RMI2,
POU2AF3, ANXA13, MITF, DAPK1, LOC145837, SERPINA6, TSPAN7, GLCE, KLF5, DAPK1-IT1, PEG10, TENT5A, UGT1A10, PCDHA3, POC1B, CENPM, HJURP, SH3BGRL2, ST6GALNAC1, ALDH3A1, ACAT2, ANG, GMNN, EVA1C, IFIT1,
ARRB1, C1orf116, SCARA5, RAD51AP1, NECAB2, UCP2, CDCA7L, LOC100506966, TM4SF5, MMAB, FAM8A1, C5, ABCG2, LHPP, CA2, TNFSF15, CP, SLC4A4, IL1R2, PKDCC, CD302, FGA, MAOA, TLR1, C2orf72,
ORC6, PTGR1, SSTR5-AS1, TCF19, PBX1, PIR, SLC17A3, CA9, EXO1, FGB, ADH1C, RFC4, KLRC1, NR1H4, MELK, PRR15L, RMI1, PDGFRL, SLC23A1, NME8, ANXA10, CBR1, TC2N, GPCPD1, AK4,
GOLT1A, CYP4F2, CAMK2D, TMC5, GINS1, GLRX, INHBB, HLA-DMB, GJB1, CPS1-IT1, SPX, NCEH1, AGR2, CDT1, TK1, SLC27A2, CXCL16, MCEE, PLAC8, AKR1C2, SLC51B, NR0B1, ADORA2B, IFI30, NRAD1,
FGG, GAL3ST1, GSTM1, KCNK5, TM4SF4, EMP2, RDH10, NMRAL2P, KIT, ASF1B, F2RL2, GULP1, PRR15, DHCR24, ADI1, KCNJ2, GCH1, MTUS1, PLA2G4A, SERPINB1, SFXN2, CDCA7, ANKS4B, NCAPH, SYBU,
DHRS13, AKR1C4, CYP4F11, AVPI1, ADH6, NAMPT, IFITM2, UGT1A8, GRB14, PELI2, SULT1A2, NPY1R, GPR37, SPC25, MAP2K6, SERTAD2, E2F8, PBK, DTL, ARRB2, CNTN1, FKBP5, CFHR1, BCL2L15, TSPAN4,
NUSAP1, PDK4, CRYM, ST8SIA4, ZWINT, APOBEC3B, SMIM31, SP5, DLEU1, PCSK9, LRP8, FAM216A, TLCD1, GAS2, RARRES1, CNTNAP2, SPTSSA, ZNF367, CLDN7, CDC45, STK32B, BDKRB2, IGFBP1, DHFR, SGPP2,
PRAG1, C1S, CXCL3, PCOLCE2, ELF3, CCNE2, CYTIP, HHEX, CCDC68, GALM, RTN4RL2, PDGFD, CABYR, NR5A2, TOB1, SLC7A2, DEFB1, GCNT3, IFITM3, EPHX1

Gene set: TGF-beta_human_A549 epithelial cells_GDS3710_ligand:252
Study: GDS3710
